CPC005 PC3 6H-periplocymarin-10.0
Homo sapiens, Enrichr library LINCS L1000 Chem Pert

Set type: genes differentially expressed after treatment with a drug or compound
Resource: https://clue.io/

Up-regulated or higher (97):
- FOXI1 (forkhead box I1)
- EDA (ectodysplasin A)
- ATP5F1D (ATP synthase F1 subunit delta)
- OR2B2 (olfactory receptor family 2 subfamily B member 2)
- LINC00115 (long independently transcribed non-coding RNA 115)
- DUT (deoxyuridine triphosphatase)
- BAHCC1 (BAH domain and coiled-coil containing 1)
- G6PC2 (glucose-6-phosphatase catalytic subunit 2)
- PHC1 (polyhomeotic homolog 1)
- ING1 (inhibitor of growth family member 1)
- COL1A1 (collagen type I alpha 1 chain)
- CEP83 (centrosomal protein 83)
- ARID5B (AT-rich interaction domain 5B)
- ZWILCH (zwilch kinetochore protein)
- PKP3 (plakophilin 3)
- RNGTT (RNA guanylyltransferase and 5'-phosphatase)
- PMVK (phosphomevalonate kinase)
- PRCP (prolylcarboxypeptidase)
- KLK8 (kallikrein related peptidase 8)
- RAD50 (RAD50 double strand break repair protein)
- BCL6 (BCL6 transcription repressor)
- ATXN10 (ataxin 10)
- H2BC5 (H2B clustered histone 5)
- HIPK3 (homeodomain interacting protein kinase 3)
- APOC4 (apolipoprotein C4)
- HEMK1 (HemK methyltransferase 1, mitochondrial release factors N(5)-glutamine)
- CACNG4 (calcium voltage-gated channel auxiliary subunit gamma 4)
- CCNC (cyclin C)
- GYPA (glycophorin A (MNS blood group))
- GCAT (glycine C-acetyltransferase)
- EID1 (EP300 interacting inhibitor of differentiation 1)
- NUSAP1 (nucleolar and spindle associated protein 1)
- CARMIL1 (capping protein regulator and myosin 1 linker 1)
- HNF4A (hepatocyte nuclear factor 4 alpha)
- AMDHD2 (amidohydrolase domain containing 2)
- NOS3 (nitric oxide synthase 3)
- ATF1 (activating transcription factor 1)
- RAB5A (RAB5A, member RAS oncogene family)
- ITGA2B (integrin subunit alpha 2b)
- MCM3 (minichromosome maintenance complex component 3)
- REG1CP (regenerating family member 1 gamma, pseudogene)
- ESR1 (estrogen receptor 1)
- CYP1A2 (cytochrome P450 family 1 subfamily A member 2)
- SGF29 (SAGA complex associated factor 29)
- RAP1GAP (RAP1 GTPase activating protein)
- CHMP1B (charged multivesicular body protein 1B)
- ACAP1 (ArfGAP with coiled-coil, ankyrin repeat and PH domains 1)
- HNF4G (hepatocyte nuclear factor 4 gamma)
- DSG2 (desmoglein 2)
- C1QB (complement C1q B chain)
- ITM2B (integral membrane protein 2B)
- AURKA (aurora kinase A)
- RAD51C (RAD51 paralog C)
- AP2S1 (adaptor related protein complex 2 subunit sigma 1)
- ATP1A1 (ATPase Na+/K+ transporting subunit alpha 1)
- UBE2C (ubiquitin conjugating enzyme E2 C)
- GPR22 (G protein-coupled receptor 22)
- DUS4L (dihydrouridine synthase 4 like)
- GOLGA1 (golgin A1)
- NUDT7 (nudix hydrolase 7)
- ATP11A (ATPase phospholipid transporting 11A)
- ADA (adenosine deaminase)
- APOE (apolipoprotein E)
- ATP2C1 (ATPase secretory pathway Ca2+ transporting 1)
- GTF2H2B (general transcription factor IIH subunit 2B (pseudogene))
- CCDC81 (coiled-coil domain containing 81)
- GPR107 (G protein-coupled receptor 107)
- CCDC59 (coiled-coil domain containing 59)
- C11orf71 (chromosome 11 open reading frame 71)
- EMC7 (ER membrane protein complex subunit 7)
- ASGR2 (asialoglycoprotein receptor 2)
- SPACA9 (sperm acrosome associated 9)
- BCLAF1 (BCL2 associated transcription factor 1)
- CNPY2 (canopy FGF signaling regulator 2)
- HNRNPH3 (heterogeneous nuclear ribonucleoprotein H3)
- IL13RA1 (interleukin 13 receptor subunit alpha 1)
- BRCA2 (BRCA2 DNA repair associated)
- CETN1 (centrin 1)
- AQP1 (aquaporin 1 (Colton blood group))
- ARHGAP28 (Rho GTPase activating protein 28)
- INF2 (inverted formin 2)
- TPI1 (triosephosphate isomerase 1)
- RAP2A (RAP2A, member of RAS oncogene family)
- UBQLN2 (ubiquilin 2)
- PHKB (phosphorylase kinase regulatory subunit beta)
- IL1R1 (interleukin 1 receptor type 1)
- ALDH6A1 (aldehyde dehydrogenase 6 family member A1)
- LTBP4 (latent transforming growth factor beta binding protein 4)
- KIRREL1 (kirre like nephrin family adhesion molecule 1)
- ART1 (ADP-ribosyltransferase 1)
- CLDN7 (claudin 7)
- CACNG5 (calcium voltage-gated channel auxiliary subunit gamma 5)
- SNX6 (sorting nexin 6)
- CENPS (centromere protein S)
- FYN (FYN proto-oncogene, Src family tyrosine kinase)
- SYK (spleen associated tyrosine kinase)
- PWP1 (PWP1 homolog, endonuclein)

Down-regulated or lower (57):
ABL1, AKAP13, ALOX5AP, ALX4, ANKRD2, ANO10, AOX1, AP3S2, APRT, ARSL, BMP7, BNIP3L, CAT, CCN2, CD24, CDK9, CENPC, CERS6, CLOCK, CNMD, CORO2A, DMAC2L, EML3, ERG28, GNA15,
GSTZ1, HDAC6, HOXA10, IGFBP1, IGFBP2, KLHL9, LHX1, LPGAT1, LYRM1, MAP2K2, MAPKAPK2, MEIS3P1, MELK, MTMR7, NBR1, NCR3, NPRL2, P4HA2, PDIA6, PFKL, PRPF18, RFC2, RFC5, RFX5, RNPS1,
SESN1, TCF20, TERF2IP, TNFRSF21, ZNF10, ZSCAN12, ZYX
